LJP006 HT29 24H-CGP-60474-0.37
Homo sapiens, Enrichr library LINCS L1000 Chem Pert

Set type: genes differentially expressed after treatment with a drug or compound
Resource: https://clue.io/

Up-regulated or higher (163):
AAK1, ACAA1, ADAMTS1, ADD3, ADH1B, ADIRF, AKR1C1, AKR1C2, AKR7A2, ALDH5A1, ALDH6A1, ANK3, ANKRD10, ANKRD36B, ANXA6, AOX1, APLP2, AREG, ASAH1, ASPN, ATF3, ATOX1, ATP2C1, ATP6V0E2, BACE2,
BANK1, CCN1, CCN2, CCNB1IP1, CDKN1C, CFD, CFI, CKB, CLEC3B, CTSB, CTSL, CYP1A1, CYP4B1, DCTD, DDX3Y, DECR1, DNAJC6, DUSP1, DUSP22, DYNC1I1, ECHDC2, EEF1A2, EGR1, EIF1AY, ENOSF1,
ENPP4, EPHX1, F3, FGF13, FGFR4, FOLR1, FOS, FOSB, GADD45B, GFUS, GHR, GOLGA8H, GPX3, GSN, GUK1, GUSBP3, H1-2, HBE1, HINT1, HLA-DQB1, HLF, IER3, IFI27, IFI6, IFITM1,
IGFBP2, IGFBP7, IL6, IL7R, ISG15, ITM2A, KDM5D, LEPR, LGALS3, LGMN, LOC100272216, LOC339290, LRPAP1, LYN, MAGEA12, MAGEA3, MAGEA6, MAGEB2, MAN2B2, MAOA, ME1, MEG3, METRN, MGST3, MICB,
MSLN, MSX1, NDN, NDUFA1, NMU, NQO2, NR1D2, NR4A1, NR4A2, NR4A3, PCOLCE2, PDCD6, PDK4, PEG3, PHKB, PLA2G2A, PLS3, POLR2E, POLR2L, PPM1H, PRAME, PRKCB, PSMB9, RBP1, RBP4,
RCAN1, RHOV, RNMT, RPS4Y1, SAT1, SCD5, SCP2, SDC2, SELENOP, SHANK2, SIK1, SLC25A36, SMARCA4, SMYD3, SNHG32, SPARC, SPP1, STC1, TACSTD2, TENT5A, TFDP2, TFPI, THBS4, TMOD1, TMSB15A,
TNNT1, TPGS2, TRH, TSPAN4, TSPAN7, TSPYL5, TTC3, TUSC3, UBL5, UCHL1, UQCR11, UQCRQ, ZDHHC11

Down-regulated or lower (97):
UBE2C, KRT23, PCMTD2, JCHAIN, RNPS1, CXCL12, RRM2, RAE1, XIST, MSL1, SGCE, CSE1L, FCGBP, APOC1, CEACAM1, TNFRSF1A, FGFR2, PAPSS2, IFI16, AMIGO2, S100A8, LASP1, MARCKS, LBR, HSD17B2,
DDX3X, MCM3, SPINK1, SLC43A3, HSPA8, SCGN, CDC25B, RAB4A, CDC25A, HEATR1, MELK, LTF, ACTG2, SLC12A2, TM9SF3, ALOX5AP, CLTC, HOXA10, SWAP70, PUF60, SUV39H1, RAD21, CSTF1, GPX2, EIF1AX,
RAB22A, NOP56, TMEM97, SNRNP40, CXCL14, JMJD6, CA12, YTHDF1, POLE2, ADGRG2, PDE4B, MRPS30, CAB39, SLC52A2, CHEK2, UBE2I, UBE3C, RASSF2, GJA1, XBP1, CEACAM5, PLK1, ZDHHC6, GALE, AURKA,
EIF4E, CCNA2, SNX7, TBL1XR1, HPGD, NUP62, AUTS2, CTBP2, PCNA, TNFRSF11B, FGB, PTPN13, TXLNA, BUB3, TLE1, MYLK, HMGCS1, H2AX, CDC20, CDC6, ATP1B1, SYNCRIP
